Organism: Homo sapiens
Source: Enrichr library RNAseq Automatic GEO Signatures Human
Set type: genes differentially expressed between conditions of a GEO RNA-seq study

Up-regulated or higher (250):
ABL1, ABLIM3, AC005077.14, AC013461.1, AGK, AGO2, AHSA1, AIF1L, ALMS1, ANGEL1, AP000275.65, AP000350.10, AP3M2, ASB2, ATP2C1, BBX, BCORL1, BEX2, BEX3, BLMH, BLTP3A, BMP2K, BRF2, C19orf48P, C5orf63,
C9orf40, CALU, CATSPERZ, CCDC150P1, CCDC88A, CD83, CDK4, CDK6, CFAP20DC, CGNL1, CHCHD6, CHD7, CKLF-CMTM1, CLDN23, CMSS1, CNBP, CNOT7, CNPY2, COL27A1, COLGALT1, CTD-2318O12.1, CTD-2331H12.8, CXCL3, CYP2U1, DENND1A,
DMKN, DNAH11, DNPH1, DPCD, DPY19L2, DPY19L3, DTD1, DUSP16, EDA, EDF1, EGFL7, EIF3EP1, EIF5B, EPB41L5, EPCAM, ERICH1, ERO1A, ERRFI1, ESR2, ESYT1, ETV4, EXOSC2, EXOSC5, FABP5, FABP5P7,
FAHD2CP, FAM161A, FAM216A, FAM234B, FBXO10, FBXO17, FBXO41, FFAR2, FKBP11, FKBP7, FMNL2, FZD3, FZD4, GAREM2, GNG4, GPHN, GPR143, HCG4P5, HIP1, HIPK2, HLA-DPB1, HSF2BP, HSPA12B, HTRA2, IFIT3,
IFT57, IFTAP, IGF2BP2, IL17RD, IL27RA, INTS9, ISY1-RAB43, JADE3, KALRN, KATNAL1, KCTD17, KIAA1549, KLC3, KLHL5, KLHL8, KLK9, LAMB1, LLNLF-176F2.1, LY6E, MACF1, MAGED1, MAGI1, MAP4K4, MCM2, MDN1,
MED22, MELTF, METTL1, MFHAS1, MGAT5, MORC4, MRPS28, MSH6, MYC, MYO1D, NAMPT, NEIL2, NELFE, NSMF, NTMT1, ODAD4, OSBPL3, P3H4, PARP11, PCNX4, PDCD11, PDIA5, PDRG1, PEX5, PFKM,
PGBD1, PGM5, PIK3AP1, PIM1, PLXNC1, PLXND1, PM20D2, POLR1A, POLR2D, POLR3D, POU6F1, PPP2R2A, PRAG1, PRDX4, PRKX, PRMT1, PRMT5, PRPF4, PSIP1, PTGES3L-AARSD1, PTPDC1, PXK, QSOX2, RAB11FIP1, RAB23,
RAB3IL1, RAB40A, RAD23B, RAP1GAP2, RAPH1, RBPJ, RFC1, RFXANK, RGPD8, RIDA, RIF1, RNF8, RP11-298I3.5, RP11-453E17.3, RP11-55J15.2, RP11-727A23.1, RPL7L1, RPP14, RPS10-NUDT3, RYR2, SCAND3, SEMA3A, SERPINB10, SGMS2, SH3KBP1,
SIRPA, SLC35B4, SLC39A10, SMARCA4, SMARCC1, SMKR1, SMN1, SUPT3H, SURF6, TBCEL, TBKBP1, TCAF1, TCEAL9, TEC, TEX10, TGIF2-RAB5IF, TIFA, TIGD4, TLDC2, TMEM270, TMEM65, TMSB10, TNFRSF10B, TNFRSF10C, TNFRSF1B,
TOP3A, TRPV2, TWNK, UBE2E2, UBE2Q2P1, URGCP-MRPS24, USP49, WARS1, WRN, XKR6, XPO7, XXBAC-B562F10.11, YEATS2, YLPM1, ZBTB45P2, ZNF304, ZNF460, ZNF473, ZNF543, ZNF548, ZNF562, ZNF618, ZNF833P, ZNF887P, ZNRF3

Down-regulated or lower (250):
KCNJ13, LTAP1, RNPC3, MTX1, ANXA9, RP13-104F24.1, RP3-382I10.7, STK11IP, RABIF, RP4-635E18.9, PRKAB2, PDGFA, EPS8L2, SRGAP2B, MAL, GJB1, KCTD18, LOXL4, NRXN3, EXOC3L4, SNX21, LLGL2, LASP1NB, DEDD, CLN3,
CCDC85A, RP11-1166P10.1, GRIN2A, SLC50A1, ROM1, EGLN1, IQCE, TMEM106B, PLA2G2A, CYP4F8, LAMA4, SOSTDC1, RP11-96C23.11, DPP4, PDIA3P1, OPN3, IGFBP5, PMS2P6, WSCD2, RP11-295K3.1, KLHDC9, MB, RYR1, CHKA, FCHO2,
H2BC9, CYP4F24P, CYP4F2, STX16-NPEPL1, UEVLD, AP003419.11, NPIPA7, DSG4, IL1RAPL2, VPS45, SCD, UFC1, TMEM183A, MTND2P28, FBXO3, SSTR1, KLHL20, AL049829.1, RGS11, ZBTB41, SELENBP1, CDK2AP2, PI4KB, ARV1, TMCO1,
EPHX1, ANKRD13D, IL10RB, CNGA4, PLXNA2, NDUFS2, NR5A2, SCPEP1, RNPEP, LGALS8, AP000304.12, PLXDC2, WNT11, PHGR1, ENO1P1, OVCA2, IFITM2, MPPED1, NRG2, PDE10A, ZNF488, VTCN1, CLDN8, NPBWR1, RCOR3,
CYP26A1, S100A4, UGT1A8, TMEM50B, KRT84, ZNF213, AMDHD2, TSPAN8, ABAT, PDGFRA, RAB4A, LILRB3, SLC6A2, BCL2L10, POLR2J2, CHRM3, MRPS14, FUT9, RP11-466H18.1, CLEC3A, TRAFD1, MMRN2, CAT, DCAF8, DENND10,
METRN, RP11-345J4.3, PHKG2, TBX19, TOB1, SLC25A35, ARNT, IFITM10, ROGDI, RP11-267M23.7, PPM1H, FBP1, SFTPB, GDF6, COL1A2, GLYATL2, IRX4, MAPK8IP3, BROX, TMPRSS2, TSC22D3, ADRA1D, COL6A3, NADSYN1, ADAMTS5,
H2BC26, AC105052.1, H3P6, BICDL2, MTUS2, H2AC10P, CRABP2, GUCY1A1, RASSF7, NUDT16L1, IRX2, FADS2, FBXO28, PER3, OSBPL7, FABP3, BMS1P3, GJA9, TMPRSS11E, NFATC4, HTR3B, MTRNR2L4, DDX59, TMEM45B, COL3A1,
TSC2, KCTD3, CTSD, CBLN2, CERK, HS3ST6, SALL4, RAB26, FBXL8, H2BC20P, SLX1A, ADRA2C, RPTN, YY1AP1, CADM1, SUSD4, RPL4P5, SCNN1B, SLC25A44, COPA, RPS6KA6, CDH10, CDH26, HSPB3, IQSEC2,
RO60, ZBED6, EYA2, DENND1B, MIA3, GAS2L2, HORMAD1, TOR1AIP1, TMEM80, SDHC, HTR7, BNIPL, PLA2G10, GREM1, FMO5, NCSTN, COL6A2, TNNI2, COP1, PGBDF, RSPH1, RBP3, HECW2, BHLHE41, PHLDA3,
RP11-651P23.4, RHBDF1, SLC22A20P, PEX11B, CTAGE4, RP11-989E6.13, CAPN1, PLEKHA7, CRPPA, RPL4P4, SKIDA1, KMO, DPM3, TCHH, LGR6, CDH18, RDH5, CEACAM7, LRCH2, SOX5, ECEL1P2, SSPN, PCDHGC3, RP11-108K14.8, ZNF672

Set: O-Glycan Initiation Directs Biological GSE141387 1
Study: GSE141387
